Organism: Homo sapiens
Source: Enrichr library LINCS L1000 Chem Pert
Set type: genes differentially expressed after treatment with a drug or compound
Resource: https://clue.io/

Up-regulated or higher (26):
GTF3A, FSD1, AMDHD2, EDA, IGHMBP2, ZXDC, NPR1, ZXDB, NCK1, BAHCC1, ACBD3, CPNE6, KCNK5, ENDOU, TMEM106C, CDH3, CCND2, CEP76, MPZL1, ASMTL, CYP39A1, HHLA1, IFNA2, CAPG, BMAL1,
GOLT1B

Down-regulated or lower (24):
- ST3GAL5 (ST3 beta-galactoside alpha-2,3-sialyltransferase 5)
- FAM163A (family with sequence similarity 163 member A)
- ACSBG1 (acyl-CoA synthetase bubblegum family member 1)
- BMP15 (bone morphogenetic protein 15)
- CASP1 (caspase 1)
- DSCR4 (Down syndrome critical region 4)
- DR1 (down-regulator of transcription 1)
- APRT (adenine phosphoribosyltransferase)
- ALDOA (aldolase, fructose-bisphosphate A)
- BEX4 (brain expressed X-linked 4)
- ARHGAP35 (Rho GTPase activating protein 35)
- CLEC1B (C-type lectin domain family 1 member B)
- CAV1 (caveolin 1)
- ATP6V0A2 (ATPase H+ transporting V0 subunit a2)
- PLXNA1 (plexin A1)
- ZNF232 (zinc finger protein 232)
- OR10J1 (olfactory receptor family 10 subfamily J member 1)
- SIKE1 (suppressor of IKBKE 1)
- GABRA4 (gamma-aminobutyric acid type A receptor subunit alpha4)
- SPINK2 (serine peptidase inhibitor Kazal type 2)
- NQO2 (N-ribosyldihydronicotinamide:quinone dehydrogenase 2)
- GULP1 (GULP PTB domain containing engulfment adaptor 1)
- GATA3 (GATA binding protein 3)
- DPT (dermatopontin)

Set: CPC006 MCF7 6H-rg 108-80.0
